Set: DMBT1
Species: Homo sapiens
Database: Harmonizome dataset LINCS L1000 CMAP CRISPR Knockout Consensus Signatures
Description: deleted in malignant brain tumors 1. Loss of sequences from human chromosome 10q has been associated with the progression of human cancers. The gene DMBT1 was originally isolated based on its deletion in a medulloblastoma cell line. DMBT1 is expressed with transcripts of 6.0, 7.5, and 8.0 kb in fetal lung and with one transcript of 8.0 kb in adult lung, although the 7.5 kb transcript has not been characterized. The DMBT1 protein is a glycoprotein containing multiple scavenger receptor cysteine-rich (SRCR) domains separated by SRCR-interspersed domains (SID). Transcript variant 2 (8.0 kb) has been shown to bind surfactant protein D independently of carbohydrate recognition. This indicates that DMBT1 may not be a classical tumor suppressor gene, but rather play a role in the interaction of tumor cells and the immune system. [provided by RefSeq, Nov 2014] (NCBI Entrez Gene Database, 1755)
Link: https://ncbi.nlm.nih.gov/gene/1755
Set type: gene perturbation
Association: gene-gene associations by differential expression of gene A following perturbation of gene B
Measurement: gene expression by L1000 assay

Increased expression (250):
IFI27 TNFSF10 DEFB1 CA2 KRT14 ISG20 IFI44L CXCL10 IFIT1 SP110 CXCL11 MX1 ATF3 LAMC2 CCL20 CXCL13 CSTA MSMB AZGP1 S100A2 CDKN1A AQP1 BIRC3 FABP5 GPRC5A
OAS2 CD52 SCEL MALL RSAD2 NT5E FIS1 OAS1 CYP4B1 RARRES2 LAMB3 MCL1 MX2 IFIT3 TRIM22 USP18 IFI44 GCH1 NOX4 RTP4 KLK10 CD55 AIM2 CX3CL1 DIPK1A
AKAP12 NEBL ZBED2 UBE2L6 GALNT14 ISG15 JPT1 TP53I3 PDZK1IP1 RGCC POLDIP2 MMP10 BTG2 ADIRF GIMAP4 MMP7 TSPAN1 COG7 PHLDA2 MAL ADH1B TACSTD2 MVP ATOX1 BTG3
ANXA3 AK4 MT1E TNFRSF9 LAMP3 BPGM DEPP1 TNS1 MME RAB38 SLPI KRT17 IL32 PALLD LPAR6 TMEM140 PDZD2 ACP5 NFKBIA HSPA1A PCTP IRF7 SLAMF7 SPR LY6D
PTHLH HTR2B OAS3 GSTP1 GPR137B IFI35 OPTN SULT1C2 XPO7 IRF9 SPON1 PSMF1 FXYD3 PRNP ALDH7A1 NQO1 STON1 ABLIM1 SAMD9 SCNN1A RIGI IFIH1 CD59 CRYAB SELE
EPAS1 SP100 MYO1B ZNHIT1 FOSL1 SLC18A1 AOX1 IER3 POLR2D CTTN PEA15 RFTN1 LTB SELL IFI16 ADAM10 USP15 IL15RA CAV2 LGALS3BP BBOX1 GIMAP6 APOL2 HERC6 IL18
BANK1 IL1A HNMT DPYS TANK KRT6A GABRP TNIP1 FKBP4 ZFYVE21 HBP1 MREG REEP5 ALOX15B AHSP CD40 SMPDL3A RSL1D1 CFB CCR2 RRAD CXCL2 KYNU PON3 GOLT1B
SARS1 GRB7 ELL2 SPPL2B WASHC4 CHST15 STX12 FABP4 RBMS1 GPR65 NAGK SNX10 SPOCK2 GM2A SLC31A2 NMD3 CAPG ARHGEF3 ABCG2 IRF8 SP140L RGS10 CYP1B1 DCTN4 AHNAK2
SPRR1B PCBD1 TRIM38 STOM KCTD12 SUGCT C1orf116 FRMD4B IFIT5 GBP2 MET DHRS3 BHMT2 CASP8 EZR EXOSC4 ZNRD2 ACOT9 F5 AP2B1 RHCG TMBIM1 SLC2A6 SLC7A7 ASS1
SLC44A4 CTSS MYH10 EGR2 KLF6 RAB8B GPX3 CCN2 TM4SF4 ITGB6 TMEM100 PAGE4 ZNF185 CCR7 MAGEA4 CHIT1 TM4SF1 GZMA MED6 ZMAT3 WFDC2 KL EMP1 CAVIN3 PLEK2

Decreased expression (250):
METRN, HS2ST1, IGFBP5, TIMM22, RRS1, TFF3, GOLGA8A, RTN2, NTS, RHOBTB3, DLK1, MAP7, SSBP2, TARDBP, PTCH1, TNC, ZIC1, DEFA5, TMEM158, PLOD2, BMP4, GAS1, DACH1, ENO3, PDLIM3,
KRAS, TSPAN5, AGPAT5, PTP4A2, PMP22, PTGS2, EFNB2, FST, NID2, ACTA1, LGR5, PCP4, ATP2A2, ACTC1, DEFA6, NRN1, PDGFRA, SCD, STC1, AKAP8, ZZEF1, TIMM17B, PAX6, GRIA2, ANKRD11,
COL6A1, SPRY2, BRD2, INSIG1, PKIA, LMNB2, PHACTR2, FADS1, CNR1, HNRNPR, LRIG1, FUBP1, GOLIM4, ZBTB18, FLNC, NCOA1, NBPF10, HNRNPA3, COL1A2, SLC29A1, NUSAP1, H2AX, OLFM4, SCAMP4, CENPE,
PRRC2A, ATP8A1, MTA1, DDAH1, TGFBI, SELENOP, HMGN5, PRR11, MAP1A, BASP1, DES, MAN2A1, ZNF160, PDPK1, LARS1, GPM6A, CBX5, DPYSL3, ZNF721, AGAP1, DMD, PNISR, HMGB2, PDZRN3, GBE1,
LUC7L3, BRCA1, RPS6KA5, COL9A3, PIK3R1, NOTCH2NLA, PBX1, PPA2, MSANTD2, COL6A2, PRKDC, CRLF1, LTBP1, ANP32E, TOP2A, MELK, ICMT, DGCR8, COL6A3, REG1B, PCCA, ABCA2, RAPSN, HAUS2, CASP2,
CROCCP2, NES, DGKZ, SUCLG2, ITM2A, MYBL1, ZEB1, SLC16A6, CDH2, BRD4, LEPR, HELLS, PDE4DIP, P4HA1, SLC26A2, PAXIP1, TNKS, SRGN, AGR2, PPFIA4, SKP2, SLC75A1, LONP2, ADGRA3, OBSL1,
DHFR, FBXW12, MEF2C, PRODH, KIF20A, PEG3, SOX2, PDE10A, RAD21, DVL3, NRCAM, MAN1A2, LYVE1, NR2F1, ATP1A2, MB, ACSL5, COL3A1, GPR37, ATP8B1, FNDC3B, REG3A, SREBF1, AKR7A2, PDCD4,
SGSM2, WDTC1, TCF4, PAFAH1B1, VDAC3, RAB26, TTN, VIM, TNNI2, PAN2, HERC2, MAP3K5, HMGB3, ATP5ME, REV3L, TLE2, RPA1, AVL9, FAM3C, ZNF329, GPSM2, TMEM70, SLN, CCDC92, OLFML2B,
DKFZP586I1420, CLCA1, USP48, PCDH9, ANKRD10, GALNT10, ING3, TNNC2, RNASE2, CDC7, H2AZ1, THAP12, HAS2, ADARB1, CST4, GFAP, IFT81, PAQR6, UPF3A, USP13, USP32P2, KCND3, SSX2IP, C2CD5, MORF4L1,
ADAM23, DDX17, CDK13, CPS1, DMPK, ACADVL, KLHL41, HNRNPL, FOXF1, HNRNPA2B1, MYL1, EML3, DNMT1, RTN3, ABHD6, NAA15, STAB1, NAA40, RSRP1, ARHGAP33, TSPAN12, TULP4, PLCXD1, ARHGAP32, ARGLU1
